Organism: Homo sapiens
Source: CM4AI KOLF21J CRISPRi Gene Perturbation Atlas, Harmonizome

Up-regulated genes (229):
ABCC12, ABCG4, ACOX2, ACTL8, ADAMTS4, AKAP13, AKAP19, ALOXE3, AMBP, AMHR2, ANGPTL7, ANKRD30A, ANKRD55, AOC3, APBB1IP, ARHGAP8, ARHGEF11, ARL5C, ARMC12, ARSB, ASB12, ASCL3, ASCL5, ATOH7, ATP10B,
AVPR1B, BTG2, CACNA1S, CARD9, CARNS1, CATSPER3, CBFA2T3, CCDC125, CCDC17, CCDC27, CCDC59, CCDC83, CCN3, CD19, CEACAM5, CELSR2, CEP15, CEP295NL, CFAP97D2, CFC1, CIMIP5, CLEC14A, CLEC4G, CLPS, CLUL1,
COL20A1, CRYGS, CRYZL2P-SEC16B, CSRNP1, CYBB, CYP4Z1, DAPL1, DDO, DDX51, DEFB131A, DGKH, DHRS2, DPPA3, DR1, DRC11L, DUSP13B, EFNB1, EOLA1, ESR1, ETS1, FAM110D, FAM9B, FIMP1, FNDC9, FOXI3,
FOXN4, GADL1, GDF10, GFI1B, GLYATL1B, GOLGA6L7, GSTA2, GYPB, HAS3, HCRTR1, HLA-DMB, HMOX1, HMX3, IMPG1, IMPG2, IQCF3, ITGAL, KCNJ9, KCNK7, KISS1, KLB, KPNA7, KRT72, LCN15, LDLRAD2,
LENG9, LIPC, LIX1, LMX1B, LORICRIN, LOXL4, LPIN2, LPO, LRRC24, LRRC31, LRRC61, MAGEB3, MAPK11, MFAP3, MIMS1, MINDY4B, MKX, MPO, MT1A, MYBPHL, MYH7B, MYO16, NCF4, NHLH1, NMBR,
NONO, NPIPA9, NR1I3, NUPR1, OLAH, OR2A7, OR2AG1, OR52N2, P2RX2, P2RY8, PABPC1L2B, PAK1IP1, PATE1, PAX7, PAX9, PCDHB6, PCDHGB4, PES1, PEX19, PITX2, PKDREJ, PKP1, PLA2G4D, PLA2G5, PLAAT4,
PNPLA1, PPARGC1B, PPP1R1C, PRH2, PRIMA1, PRM1, PVALB, PYDC5, QNG1, RAB14, RAD51AP2, RGPD5, ROPN1, RSPH10B, RUBCN, RUNX2, S100B, S1PR5, SAXO5, SCNN1D, SECTM1, SERPINE3, SGK2, SHISA3, SHISA8,
SLC12A2, SLC25A52, SLC38A8, SLC39A4, SLC6A1, SLC8A3, SLCO2B1, SMARCA5, SNAI3, SOWAHD, SPAG6, SPATA45, SPDYE17, SPI1, SPMIP3, STAB1, STING1, SYNE2, SYT15, TACR2, TAS1R1, TBC1D28, TBX10, TBX20, TBX21,
TBX22, TCEA3, TCF21, TECRL, TET2, TIGD3, TIMM10B, TLR5, TMC3, TMEM106C, TMEM127, TMEM215, TMEM88, TNNI1, TOMT, TP53TG5, TPK1, TPRX1, TRPV6, TSPAN8, TUBB1, USP26, VXN, WBP2NL, XCR1,
ZC3H11B, ZDHHC15, ZNF93, ZSCAN32

Silenced gene: SHISAL1
